# CYBA

Organism: Homo sapiens
Source: Harmonizome dataset CM4AI KOLF21J CRISPRi Gene Perturbation Atlas
Set type: gene perturbation
Association: gene-gene perturbation associations by differential expression of gene A following perturbation of gene B
Measurement: gene expression by RNA-seq

cytochrome b-245, alpha polypeptide. Cytochrome b is comprised of a light chain (alpha) and a heavy chain (beta). This gene encodes the light, alpha subunit which has been proposed as a primary component of the microbicidal oxidase system of phagocytes. Mutations in this gene are associated with autosomal recessive chronic granulomatous disease (CGD), that is characterized by the failure of activated phagocytes to generate superoxide, which is important for the microbicidal activity of these cells. [provided by RefSeq, Jul 2008] (NCBI Entrez Gene Database, 1535)

Increased expression (274):
PCDHA3, SLC26A9, PI16, SERPINA11, IL22RA1, SPINK4, CABP4, DNASE1L2, MUC6, GLUD2, PKP1, TMEM151A, CHRND, FGD2, NPAP1, PCDHA2, IZUMO1, CPNE6, FAM3D, SLC22A11, TARP, GPR75, COX4I2, TMPRSS11F, SRMS,
SLC6A4, GLYAT, HORMAD1, GMFG, MS4A18, KCNE2, CD68, APOBR, FABP12, F2, C8orf74, S100A5, PNOC, CRYGA, PTGER2, TRPV6, UBE2U, OR10A4, SLC25A41, DUSP10, MUSK, ADAD2, SPINT3, SP7, TRIM73,
TRIM74, TRIM77, ADGB, KRT75, OASL, SPATA31G1, GSTT4, TERB1, MPIG6B, SMIM38, SMIM40, ANGPTL8, SFTPA2, ALDOB, PNLIPRP3, VN1R1, OR6F1, TMEM270, GLYATL1B, PEAK3, SPMAP1, SPMIP11, CIMIP2A, CIMIP2C, DUT-AS1,
LINC02268, ADAMTSL4-AS2, LRRC8C-DT, PVALEF, SMIM31, LHFPL7, SLC2A7, MIPEP, RASAL3, CREB3L3, KCNT1, TBX3, RUNX3, MYH15, SLC22A25, IL31RA, HPR, DAO, OR7C1, PIWIL1, NR0B1, CNTFR, APOBEC3H, TNFSF8, ASB4,
DOK7, TBX10, GATA3, TUBA4B, ABCB11, PTH, ADIG, PTCHD3, PRB2, ATOH1, GGN, MMP3, FUT6, FADS6, PAGE4, FMOD, SPATA3, KCNK9, ADAM8, KCNJ16, KCNH3, LANCL3, PCDHGA3, CDCP2, LRRC24,
HEPN1, SLX1A, VWA3B, TGM5, KLHL41, CDHR5, CALML6, CERKL, NPPA, ENDOU, FNDC9, SLC13A1, ZNF132, RGS11, MR1, KLHL6, DUSP28, OR1B1, ERMN, CYP2A6, PMP2, C17orf107, CXCR6, RESP18, FBXO39,
CT55, SYT5, RNASE6, C1orf105, LGALS14, SLC6A20, TWIST1, NLRP5, NPR3, OTOP2, POU4F1, SERPINB5, KCNA7, WNT2, MYO1A, VCX, LAMB3, CASQ1, TNFSF4, NR4A3, ATOH7, DMRT3, CD34, SGK2, IRX1,
PTPN20, TAAR2, CHRNA2, CPA1, PRPH, APOA1, KLK5, PRG2, NKX6-1, MRGPRX3, ANKRD30A, DCST1, SAMD5, ZNF146, TOP1, STXBP5L, CHCT1, EZH2, ZGRF1, C5AR1, NOL6, SF3B2, TBC1D12, CEP15, ZSCAN21,
USP49, RAC2, SPDYE17, H3C14, STPG3, RGPD5, C17orf78, GPAT3, TLR5, FAM178B, SMIM17, ARSA, ZNF738, C2CD4B, SERPINH1, CCDC88A, ASPHD1, IRS1, APOBEC4, IL23A, RASAL1, SMPDL3B, RNF123, CLCF1, FDX1,
FAAP100, NBPF14, SLIT1, PPP2R3A, NPSR1, WNT3A, TP53RK, FAXC, ZNF507, ANKRD36C, ERICH5, MBOAT1, EMC2, KLK6, AKR7L, SHCBP1, C18orf32, KLHL5, THOC5, ZNF780B, BORCS8, ALYREF, YWHAG, MAGI2, PPP1R8,
MFSD1, IQSEC3, CDH9, PNRC1, CPNE7, ELL, PRORP, PLGRKT, KLF6, BAZ2A, TEX10, MSL2, PRKAA2, ZNF33B, KCNIP4, ZNF692, MACO1, CLEC11A, RBPMS, RPP30, ZNF865, EPB41L4A, YBEY, ANKRD35

Decreased expression (118):
- MUC19 (mucin 19, oligomeric (gene/pseudogene))
- HNRNPA1L2 (heterogeneous nuclear ribonucleoprotein A1 like 2)
- CYBA (cytochrome b-245 alpha chain)
- PADI2 (peptidyl arginine deiminase 2)
- C4orf33 (chromosome 4 open reading frame 33)
- B3GNT9 (UDP-GlcNAc:betaGal beta-1,3-N-acetylglucosaminyltransferase 9)
- SEPTIN11 (septin 11)
- GPR22 (G protein-coupled receptor 22)
- GCOM1 (GCOM1, MYZAP-POLR2M combined locus)
- AQP3 (aquaporin 3 (Gill blood group))
- AIFM3 (AIF family member 3)
- THAP10 (THAP domain containing 10)
- C19orf67 (chromosome 19 open reading frame 67)
- ZMYND12 (zinc finger MYND-type containing 12)
- FAM161B (FAM161 centrosomal protein B)
- TMEM86B (transmembrane protein 86B)
- TSGA13 (testis specific 13)
- SOWAHD (sosondowah ankyrin repeat domain family member D)
- DRD3 (dopamine receptor D3)
- GIPR (gastric inhibitory polypeptide receptor)
- S100B (S100 calcium binding protein B)
- SCIMP (SLP adaptor and CSK interacting membrane protein)
- ITGA10 (integrin subunit alpha 10)
- TEX53 (testis expressed 53)
- FMO3 (flavin containing dimethylaniline monoxygenase 3)
- OR52E5 (olfactory receptor family 52 subfamily E member 5)
- RXFP1 (relaxin family peptide receptor 1)
- FGF20 (fibroblast growth factor 20)
- OCIAD1 (OCIA domain containing 1)
- PKD1L2 (polycystin 1 like 2 (gene/pseudogene))
- TUBA8 (tubulin alpha 8)
- HYKK (hydroxylysine kinase)
- IGFBP3 (insulin like growth factor binding protein 3)
- SEMA6D (semaphorin 6D)
- TAGLN3 (transgelin 3)
- OSBPL7 (oxysterol binding protein like 7)
- SLC5A10 (solute carrier family 5 member 10)
- DYNC1LI2 (dynein cytoplasmic 1 light intermediate chain 2)
- NDUFB7 (NADH:ubiquinone oxidoreductase subunit B7)
- PI4K2A (phosphatidylinositol 4-kinase type 2 alpha)
- ACP3 (acid phosphatase 3)
- BRIP1 (BRCA1 interacting DNA helicase 1)
- MTHFD1 (methylenetetrahydrofolate dehydrogenase, cyclohydrolase and formyltetrahydrofolate synthetase 1)
- PYGM (glycogen phosphorylase, muscle associated)
- ZFP30 (ZFP30 zinc finger protein)
- NAXE (NAD(P)HX epimerase)
- LRRC34 (leucine rich repeat containing 34)
- SH3GLB1 (SH3 domain containing GRB2 like, endophilin B1)
- SFSWAP (splicing factor SWAP)
- ZNF354A (zinc finger protein 354A)
- COX5B (cytochrome c oxidase subunit 5B)
- HARBI1 (harbinger transposase derived 1)
- NUDT10 (nudix hydrolase 10)
- ARL5A (ARF like GTPase 5A)
- SLCO2A1 (solute carrier organic anion transporter family member 2A1)
- LRRC8E (leucine rich repeat containing 8 VRAC subunit E)
- DNAI1 (dynein axonemal intermediate chain 1)
- ANGPT4 (angiopoietin 4)
- PACRG (parkin coregulated)
- ANKS1B (ankyrin repeat and sterile alpha motif domain containing 1B)
- TAPBP (TAP binding protein)
- DHRS3 (dehydrogenase/reductase 3)
- DCP2 (decapping mRNA 2)
- POFUT2 (protein O-fucosyltransferase 2)
- SLC12A4 (solute carrier family 12 member 4)
- VWC2 (von Willebrand factor C domain containing 2)
- CSRP1 (cysteine and glycine rich protein 1)
- IDO2 (indoleamine 2,3-dioxygenase 2)
- SH2D7 (SH2 domain containing 7)
- RASGRP3 (RAS guanyl releasing protein 3)
- TNS2 (tensin 2)
- CHRNB4 (cholinergic receptor nicotinic beta 4 subunit)
- PPP2R1B (protein phosphatase 2 scaffold subunit Abeta)
- BCO2 (beta-carotene oxygenase 2)
- NGEF (neuronal guanine nucleotide exchange factor)
- LRFN4 (leucine rich repeat and fibronectin type III domain containing 4)
- PLCH1 (phospholipase C eta 1)
- NDFIP1 (Nedd4 family interacting protein 1)
- IFITM2 (interferon induced transmembrane protein 2)
- CLPTM1L (CLPTM1 like)
- PCDH1 (protocadherin 1)
- SKIDA1 (SKI/DACH domain containing 1)
- TADA1 (transcriptional adaptor 1)
- PPM1F (protein phosphatase, Mg2+/Mn2+ dependent 1F)
- NFXL1 (nuclear transcription factor, X-box binding like 1)
- MAT1A (methionine adenosyltransferase 1A)
- IDH2 (isocitrate dehydrogenase (NADP(+)) 2)
- NCR3LG1 (natural killer cell cytotoxicity receptor 3 ligand 1)
- MTUS1 (microtubule associated scaffold protein 1)
- CYB5R5 (cytochrome b5 reductase 5 (putative))
- RNF43 (ring finger protein 43)
- HPCAL1 (hippocalcin like 1)
- NFKBIZ (NFKB inhibitor zeta)
- SEC14L5 (SEC14 like lipid binding 5)
- NPAS1 (neuronal PAS domain protein 1)
- ARID3A (AT-rich interaction domain 3A)
- IL6ST (interleukin 6 cytokine family signal transducer)
- LAMA2 (laminin subunit alpha 2)
- FAM43A (family with sequence similarity 43 member A)
- TPI1 (triosephosphate isomerase 1)
- ADORA2B (adenosine A2b receptor)
- BEST4 (bestrophin 4)
- ZMPSTE24 (zinc metallopeptidase STE24)
- ZSWIM6 (zinc finger SWIM-type containing 6)
- TMEM175 (transmembrane protein 175)
- ERCC3 (ERCC excision repair 3, TFIIH core complex helicase subunit)
- STRN3 (striatin 3)
- TTC5 (tetratricopeptide repeat domain 5)
- SMG1 (SMG1 nonsense mediated mRNA decay associated PI3K related kinase)
- SERPING1 (serpin family G member 1)
- TSN (translin)
- RIMKLA (ribosomal modification protein rimK like family member A)
- CFAP90 (cilia and flagella associated protein 90)
- TICAM2 (TIR domain containing adaptor molecule 2)
- SRGAP2 (SLIT-ROBO Rho GTPase activating protein 2)
- RHOQ (ras homolog family member Q)
- L1CAM (L1 cell adhesion molecule)
- EIF2D (eukaryotic translation initiation factor 2D)
